# Thioguanine

Organism: Homo sapiens
Source: Enrichr library LINCS L1000 Chem Pert Consensus Sigs
Set type: genes differentially expressed after treatment with a drug or compound
Resource: https://maayanlab.cloud/sigcom-lincs/#/Download

Up-regulated or higher (238):
ISG20L2 MUC4 PTS UCHL1 FOXJ3 ETHE1 MICB TRAF4 CXCL12 PRAF2 FCGBP PLAAT3 DNAJB2 MTHFD2 ADO IGFBP4 HOXD1 ZNF468 SCG5 BIRC5 LY6E SLC7A1 PLAAT4 ALDH1A3 SLC2A3
JADE2 CLDN4 DDIT3 LASP1 EFNA1 HERPUD1 DNAJB6 HOXC10 WIPF2 SLC7A11 CTH UBE2C TNFRSF11B ARMCX6 FOXC1 DUSP4 HSPA5 BCL6 MT1HL1 CEBPB PHGDH MRPL49 RNF167 CXCL8 SPP1
PMAIP1 SAV1 GABRP CLEC11A NPTX2 IGFBP2 TXNL4B RYBP CDKN2AIP PTGES FABP7 CCDC28A PSAT1 EAPP CEBPG SHMT2 THBS2 IFRD1 APOBEC3B MT1X MIS12 TNFAIP8 KRT19 CRABP1 MT2A
APOD KRT7 GMPR2 STC2 ADGRG6 ERGIC3 DNAJB9 SOX10 SNRPB2 SUSD6 TSC22D3 LTBP3 SLC38A2 LCN2 GNPDA1 CDK2AP2 BAX PPP1R15A TMED3 CRYAB KLK10 MUC16 RPA2 TERF2IP RARRES1
LIF CXCL6 RNF187 PRKACB ZHX2 TPBG SLC1A5 KCTD13 VAPB TRIAP1 ITM2A IRX5 ZCCHC8 SLC4A4 ARPC5L MMP7 EEIG1 ZNF410 PTP4A1 SORBS2 COPS7A SMIM7 FOSB CBS ASS1
MUC5AC VCPKMT MCOLN1 POLE3 VWA5A ATF4 OARD1 ARHGEF2 ERP29 SERPINB2 PYCR1 WAC RIT1 MEX3C CCDC6 MLPH RNMT ZMAT3 TFAP2C ADORA2B NUPR1 SPATA20 SLC1A4 DDB2 KYNU
PLK2 YRDC CLEC2B VTCN1 COMP NPIPA1 PCGF1 CCNB1IP1 PROM1 RAD23B GRAMD2B MUC5B GOLT1B CDK1 FKBP10 PRPF4 STAT5A NRN1 KRT23 BIK EIF2S2 RNF220 FAM110B MT1H BHLHE41
FUT9 LAT2 SCAND1 POU2AF1 TENT5A CITED2 GADD45A LRRC8D TNFAIP2 EIF1 ARMCX3 CRK PSPC1 XYLT1 KLHL24 RCHY1 PSPH EHF DNAJC12 TRIB3 SPEN MIA TCN1 PCLAF PER2
LMO4 DNASE2 CTDSPL SLC2A10 NEU1 PMP22 RETREG3 HNRNPA0 ASNS PLPP2 CLDN7 TBCC XPOT CTSD ANP32B IRS2 SLC3A2 MT1G MAX KRT15 CHAC1 EIF4EBP1 CXCL5 MNT CLASRP
CXCL1 SQSTM1 ZNHIT3 POSTN LDOC1 MGP P4HTM GDF15 PCK2 OLFML2A DCK MAP1LC3B MFGE8

Down-regulated or lower (249):
DES, RGS1, LSS, DMD, MSMO1, LAPTM4B, ANXA4, LRRC17, ETS2, SIK1, TNNT1, PLPP3, FAR2, LAMC1, RUVBL1, DLC1, CYBB, ROBO1, CXCL2, SULT1C2, DPYSL3, SUB1, SMYD2, FBN2, ACAT2,
ALOX15B, PAK1, FDPS, WASHC4, OPN3, IGF2BP3, GLIPR1, ALDH1A2, USP7, BAG2, BOP1, TOX3, GLO1, CD93, EDNRA, ITGA6, FSTL1, CD46, ANOS1, WWTR1, CSRP2, PAPOLA, SRPK2, APOB, FOXF1,
CAP2, HEPH, TBC1D9, HCK, FAM162A, DACH1, DYNLT1, EREG, COL4A1, WNT5A, AKAP7, TMEM131, SEC23A, PDGFC, FGG, PYGL, CYCS, HMGCR, FH, HSPB1, PCP4, TNFRSF21, MYLK, HSDL2, RAP2A,
ANPEP, HSPA4L, FDFT1, DKK3, PFKM, CAV2, CADM1, PRDX4, ENAH, IL7R, ADRB2, VPS28, PALMD, APOLD1, AREG, PLXNC1, VWF, KTN1, GALNT2, ATP1B3, ERAP1, PCYOX1, C4BPA, PDZD2, BMPR1A,
IDE, PLN, HNRNPA3, TCF12, FZD10, ABCC4, FOCAD, MNAT1, CD163, ATP5MF, CLU, PCCA, DAPK1, CTNNAL1, SORL1, FGFR3, MTREX, PCK1, IL33, FLNC, TUBB2B, TRH, GSTP1, ECHDC3, F13A1,
THEMIS2, HMGCS1, MECOM, ACOT9, EPB41L2, ORM1, MAP4K3, MATN2, ATP2B4, IFT57, SORD, PHACTR2, EIF5A, CRYBG1, GLCE, DSP, LIMS1, CEACAM6, CYFIP1, S100A9, TNNC1, TUBB2A, MYO10, SEMA6A, ADAM9,
TPM2, FADS2, CD36, LEF1, SERPINA1, MS4A4A, FERMT2, NEFH, CPQ, PCOLCE2, THBS1, NDUFS1, MPP1, PNKP, FADS1, SMARCA1, PSIP1, VPS13C, PLCB3, PEX3, CES1, SPARC, LGR4, VEGFC, CAT,
RNASE6, PAGE4, GMPR, GBP1, STON1, VCL, ODC1, INSIG1, CYC1, IARS2, DHCR7, HIGD1A, ELP1, ACAA2, C1QB, IFI30, FLRT3, ADH5, ATP1A2, CYP51A1, RANBP1, ANXA2, MDFIC, CKMT2, CKB,
HSD17B4, IDH2, QPRT, LAP3, SLC16A1, ARNT2, HBB, DSG1, KDM1A, C1QA, SLC26A2, FILIP1L, GRIA2, IPO5, LAMB1, S100A8, DNAAF5, SEMA3C, HMGCS2, ADA2, UCP2, ARG1, DCAF6, CAV1, PRKDC,
SRGN, PID1, DGLUCY, GSTO1, SMC1A, EMP3, RBBP7, BEX1, NELL2, PALLD, DSE, SQLE, MEIS2, MAN2A1, DPYSL2, ZBTB20, ANO10, GJA1, WLS, IFT81, TCF21, HSPB8, ID1, MERTK
